# lynestrenol-1537

Organism: Homo sapiens
Source: Harmonizome dataset CMAP Signatures of Differentially Expressed Genes for Small Molecules
Set type: small molecule perturbation
Association: gene-small molecule associations by differential expression of gene following small molecule perturbation
Measurement: gene expression by microarray

Increased expression (100):
- MFAP3L (microfibril associated protein 3 like)
- CHAC1 (ChaC glutathione specific gamma-glutamylcyclotransferase 1)
- ABCG1 (ATP binding cassette subfamily G member 1)
- MARS1 (methionyl-tRNA synthetase 1)
- H3C2 (H3 clustered histone 2)
- ISG20 (interferon stimulated exonuclease gene 20)
- GADD45B (growth arrest and DNA damage inducible beta)
- SEMA3B (semaphorin 3B)
- ATF3 (activating transcription factor 3)
- SPRY1 (sprouty RTK signaling antagonist 1)
- PPP2R3B (protein phosphatase 2 regulatory subunit B''beta)
- ERG (ETS transcription factor ERG)
- HEMK1 (HemK methyltransferase 1, mitochondrial release factors N(5)-glutamine)
- UBA6 (ubiquitin like modifier activating enzyme 6)
- IRS2 (insulin receptor substrate 2)
- PCBP3 (poly(rC) binding protein 3)
- H2AC15 (H2A clustered histone 15)
- FOS (Fos proto-oncogene, AP-1 transcription factor subunit)
- CLEC11A (C-type lectin domain containing 11A)
- ETV5 (ETS variant transcription factor 5)
- EGR3 (early growth response 3)
- NPR1 (natriuretic peptide receptor 1)
- H1-3 (H1.3 linker histone, cluster member)
- DDIT3 (DNA damage inducible transcript 3)
- RPL10 (ribosomal protein L10)
- PCSK7 (proprotein convertase subtilisin/kexin type 7)
- MAOB (monoamine oxidase B)
- ZDHHC14 (zDHHC palmitoyltransferase 14)
- ARG1 (arginase 1)
- NR4A2 (nuclear receptor subfamily 4 group A member 2)
- ETS2 (ETS proto-oncogene 2, transcription factor)
- MYBL1 (MYB proto-oncogene like 1)
- ARHGEF38 (Rho guanine nucleotide exchange factor 38)
- INHBE (inhibin subunit beta E)
- DYRK3 (dual specificity tyrosine phosphorylation regulated kinase 3)
- TNFAIP3 (TNF alpha induced protein 3)
- MAFF (MAF bZIP transcription factor F)
- NR4A1 (nuclear receptor subfamily 4 group A member 1)
- SPOCK2 (SPARC (osteonectin), cwcv and kazal like domains proteoglycan 2)
- FNDC3A (fibronectin type III domain containing 3A)
- MRM1 (mitochondrial rRNA methyltransferase 1)
- ARID3B (AT-rich interaction domain 3B)
- H2BC4 (H2B clustered histone 4)
- SOX9 (SRY-box transcription factor 9)
- ITPR1 (inositol 1,4,5-trisphosphate receptor type 1)
- HTR1E (5-hydroxytryptamine receptor 1E)
- CNTNAP1 (contactin associated protein 1)
- IFIT1 (interferon induced protein with tetratricopeptide repeats 1)
- VEGFA (vascular endothelial growth factor A)
- LTBP4 (latent transforming growth factor beta binding protein 4)
- TIMP3 (TIMP metallopeptidase inhibitor 3)
- JUN (Jun proto-oncogene, AP-1 transcription factor subunit)
- N4BP2L2 (NEDD4 binding protein 2 like 2)
- OASL (2'-5'-oligoadenylate synthetase like)
- DUSP1 (dual specificity phosphatase 1)
- RUNX1 (RUNX family transcription factor 1)
- HS2ST1 (heparan sulfate 2-O-sulfotransferase 1)
- GEM (GTP binding protein overexpressed in skeletal muscle)
- TTLL1 (TTL family tubulin polyglutamylase complex subunit L1)
- DOK1 (docking protein 1)
- RGS2 (regulator of G protein signaling 2)
- NBL1 (NBL1, DAN family BMP antagonist)
- AREG (amphiregulin)
- SLC7A11 (solute carrier family 7 member 11)
- CGA (glycoprotein hormones, alpha polypeptide)
- KCND3 (potassium voltage-gated channel subfamily D member 3)
- KLF10 (KLF transcription factor 10)
- CEMIP (cell migration inducing hyaluronidase 1)
- FRK (fyn related Src family tyrosine kinase)
- H2AC8 (H2A clustered histone 8)
- TJAP1 (tight junction associated protein 1)
- LOC644450
- EGR1 (early growth response 1)
- H1-2 (H1.2 linker histone, cluster member)
- TMED7 (transmembrane p24 trafficking protein 7)
- SYBU (syntabulin)
- IGFBP3 (insulin like growth factor binding protein 3)
- TRABD (TraB domain containing)
- JAK2 (Janus kinase 2)
- TDRD1 (tudor domain containing 1)
- H4C6 (H4 clustered histone 6)
- PMAIP1 (phorbol-12-myristate-13-acetate-induced protein 1)
- PHLDA1 (pleckstrin homology like domain family A member 1)
- ZNF79 (zinc finger protein 79)
- BIRC3 (baculoviral IAP repeat containing 3)
- ICAM1 (intercellular adhesion molecule 1)
- CACNA1H (calcium voltage-gated channel subunit alpha1 H)
- FOSL2 (FOS like 2, AP-1 transcription factor subunit)
- TENT5C (terminal nucleotidyltransferase 5C)
- TAFAZZIN (tafazzin, phospholipid-lysophospholipid transacylase)
- DOCK5 (dedicator of cytokinesis 5)
- MSL3 (MSL complex subunit 3)
- GADD45A (growth arrest and DNA damage inducible alpha)
- KIF1C (kinesin family member 1C)
- NR4A3 (nuclear receptor subfamily 4 group A member 3)
- ADARB1 (adenosine deaminase RNA specific B1)
- H2BC11 (H2B clustered histone 11)
- SERPINB9 (serpin family B member 9)
- KLF6 (KLF transcription factor 6)
- NAV2 (neuron navigator 2)

Decreased expression (98):
- KCNMB3 (potassium calcium-activated channel subfamily M regulatory beta subunit 3)
- TEAD3 (TEA domain transcription factor 3)
- SEMA4A (semaphorin 4A)
- ZNF134 (zinc finger protein 134)
- ARC (activity regulated cytoskeleton associated protein)
- SNORA21 (small nucleolar RNA, H/ACA box 21)
- ZNF76 (zinc finger protein 76)
- LAMB3 (laminin subunit beta 3)
- CEP70 (centrosomal protein 70)
- POLH (DNA polymerase eta)
- TBX19 (T-box transcription factor 19)
- SECISBP2 (SECIS binding protein 2)
- USP20 (ubiquitin specific peptidase 20)
- TIMM50 (translocase of inner mitochondrial membrane 50)
- CTSF (cathepsin F)
- GLI3 (GLI family zinc finger 3)
- UGGT2 (UDP-glucose glycoprotein glucosyltransferase 2)
- THNSL2 (threonine synthase like 2)
- PPIP5K1 (diphosphoinositol pentakisphosphate kinase 1)
- MAST3 (microtubule associated serine/threonine kinase 3)
- RHPN1-AS1 (RHPN1 antisense RNA 1)
- PCDHB3 (protocadherin beta 3)
- LRCH1 (leucine rich repeats and calponin homology domain containing 1)
- RHBDD3 (rhomboid domain containing 3)
- ZNF484 (zinc finger protein 484)
- P2RY6 (pyrimidinergic receptor P2Y6)
- SLC12A6 (solute carrier family 12 member 6)
- GPRASP3 (G protein-coupled receptor associated sorting protein family member 3)
- SCD5 (stearoyl-CoA desaturase 5)
- ATG16L1 (autophagy related 16 like 1)
- HS1BP3 (HCLS1 binding protein 3)
- ZNF480 (zinc finger protein 480)
- SLC20A2 (solute carrier family 20 member 2)
- DENND2B (DENN domain containing 2B)
- ZNF675 (zinc finger protein 675)
- TLE5 (TLE family member 5, transcriptional modulator)
- STAG3 (STAG3 cohesin complex component)
- LOC257152
- MCOLN3 (mucolipin TRP cation channel 3)
- PARPBP (PARP1 binding protein)
- LRRC61 (leucine rich repeat containing 61)
- NPFFR1 (neuropeptide FF receptor 1)
- EFHD1 (EF-hand domain family member D1)
- RAD54L (RAD54 like)
- ZNF586 (zinc finger protein 586)
- NEK11 (NIMA related kinase 11)
- GUSBP3 (GUSB pseudogene 3)
- ACAD10 (acyl-CoA dehydrogenase family member 10)
- NKX3-2 (NK3 homeobox 2)
- ERMAP (erythroblast membrane associated protein (Scianna blood group))
- CNGB3 (cyclic nucleotide gated channel subunit beta 3)
- F3 (coagulation factor III, tissue factor)
- EEF2KMT (eukaryotic elongation factor 2 lysine methyltransferase)
- THRAP3 (thyroid hormone receptor associated protein 3)
- FMOD (fibromodulin)
- FGD1 (FYVE, RhoGEF and PH domain containing 1)
- GRPR (gastrin releasing peptide receptor)
- ZMYM3 (zinc finger MYM-type containing 3)
- TRAPPC14 (trafficking protein particle complex subunit 14)
- KDM7A (lysine demethylase 7A)
- TMC5 (transmembrane channel like 5)
- NALF2 (NALCN channel auxiliary factor 2)
- TPCN1 (two pore segment channel 1)
- TBC1D17 (TBC1 domain family member 17)
- FBXW12 (F-box and WD repeat domain containing 12)
- ACADSB (acyl-CoA dehydrogenase short/branched chain)
- ITGA3 (integrin subunit alpha 3)
- IL17RA (interleukin 17 receptor A)
- SPINK5 (serine peptidase inhibitor Kazal type 5)
- CDR2L (cerebellar degeneration related protein 2 like)
- CAPN5 (calpain 5)
- HDAC5 (histone deacetylase 5)
- GRTP1 (growth hormone regulated TBC protein 1)
- IRF2BP1 (interferon regulatory factor 2 binding protein 1)
- GTF3C5 (general transcription factor IIIC subunit 5)
- SULT4A1 (sulfotransferase family 4A member 1)
- OR12D2 (olfactory receptor family 12 subfamily D member 2)
- PITPNM1 (phosphatidylinositol transfer protein membrane associated 1)
- RPH3AL (rabphilin 3A like (without C2 domains))
- SCML2 (Scm polycomb group protein like 2)
- TRAF5 (TNF receptor associated factor 5)
- ZNF276 (zinc finger protein 276)
- CYP17A1 (cytochrome P450 family 17 subfamily A member 1)
- GBF1 (golgi brefeldin A resistant guanine nucleotide exchange factor 1)
- STEEP1 (STING1 ER exit protein 1)
- ZNF248 (zinc finger protein 248)
- DNMT3A (DNA methyltransferase 3 alpha)
- SETD1A (SET domain containing 1A, histone lysine methyltransferase)
- UPP1 (uridine phosphorylase 1)
- CFAP44 (cilia and flagella associated protein 44)
- ZDHHC18 (zDHHC palmitoyltransferase 18)
- WNT10B (Wnt family member 10B)
- FBXO31 (F-box protein 31)
- ARSB (arylsulfatase B)
- KLHL26 (kelch like family member 26)
- LZTS3 (leucine zipper tumor suppressor family member 3)
- C1orf35 (chromosome 1 open reading frame 35)
- SLIT2 (slit guidance ligand 2)
